# Methylparaben-1500 mg/kg in CMC-Rat-Liver-5d

Organism: Rattus norvegicus
Source: Enrichr library DrugMatrix
Set type: genes differentially expressed in rat or human cells and tissues after a compound
Resource: https://ntp.niehs.nih.gov/drugmatrix/

Up-regulated or higher (304):
Ugp2, Ndufb8, Pgrmc1, Echdc2, Gnpnat1, Hhex, Gpbp1, Mpc1, Pnrc1, Sult2a1, Akap4, Ftcd, Orm1, Selenoh, Nek7, P4hb, Tm9sf2, Mgst1, Selenof, Hif1a, Eif2s2, Fh, Gchfr, Pdcd6ip, Uqcrh,
Calm2, Derl1, Slc10a1, Timm8a1, Lurap1l, Kmo, Cyp2e1, Sod2, Pabir1, Pccb, Ddc, Ugt2b15, Ostf1, Ang, Psmb2, Ndfip1, HIAT1, Trim5, Bcas2, Tceal8, Kdelr2, Ammecr1l, Hspa5, Cd302, Nme2,
Azgp1, SULT1C1, Cdh1, Rpl35a, Gjb1, Cox5a, Rpl32, Ndufs6, Fyttd1, Mdh2, Lcat, Rpsa, Pdia4, Gnmt, Lipc, Tmem11, Hmgcr, Rfk, Scp2, Selenow, Fabp7, Coq9, G3bp2, Bkgd, Rps8,
Hadh, Asgr1, Rpl23, Dnaja2, Psmb4, Rpl10, Naxd, Akr1c14, Serpina3m, Krcc1, LOC120102456, Hdip1, Use1, Timm10, Rpl39, Psma6, Prdx1, Churc1, Ndufv2, Tfam, Cyp2c11, Uqcrc2, Atp5mf, Rbp1, Acadm,
Lypla1, Bckdhb, Apoa5, Glyatl2, Atf3, Rab5a, Zfp638, Rps17, Upb1, Dstn, Onecut1, Cdo1, Npm1, Gck, Mrps30, Chchd3, Slco2b1, Itih3, Rnls, As3mt, Rps7-ps20, Psme1, Rab11a, Eif4a1, Man1a1,
Aadat, RGD1565157, Atp5pb, Pfdn5, Fabp1, Phb2, Rnf139, Ankrd13c, Smim14, Gbe1, Khk, Ctbs, Xpc, Sod1, Acat1, Gne, Rps3a, Crot, Ndufs2, Akt2, Actr10, Fgb, Cmc1, Gls2, Cdh3,
Pacc1, Ca5a, Stradb, Cdc50a, Cmpk1, Eif4e, Ppp1cb, Ssx2ip, Tmbim6, Cisd1, Comt, Hspb8, Acadl, Plrg1, Agxt2, Sub1, Trappc6a, Cpb2, Hp, Apoc1, Irf2bpl, Bet1, Gk, Srsf11, C5l1,
Fmc1, Aldh6a1, Slc25a30, Plpp5, Tmem205, Rida, Plg, Chmp5, Rbm39, Cldnd1, Atp5f1c, Gsta3, Maob, Msmo1, Nit2, Nlrp6, Rps5, Hebp1, Serpina10, Tspan12, Psma2, Acaa2, Gch1, Fmo3, Pmpca,
Atp5mc1, Cycs, Tmed2, Ran, Fmo5, Arl6ip5, Ldhal1, Gdi2, Snw1, Hsd17b10, Cyp3a18, Mal2, Timm23, Ccdc126, Rab38, Aadac, Tmed9, Insyn1, Nrep, Ssr3, Abca8a, Cfi, Pnpt1, C4bpb, Hmgb1,
Echs1, Maf1, Cth, Lrp11, Fgf9, Paics, Pbld1, Acsl5, Il1rap, Apcs, Havcr1, Hao2, Pdia3, Cbr4, Cltc, Pon2, Dpyd, Ltap1, Decr1, Tars1, RGD1565889, Vdac3, Gamt, Txn1, Pawr,
Rbbp7, Rps10, Cyp2a2, Otc, Icam1, Gclm, Hibadh, Chka, Amacr, Anxa1, C4bpa, Cept1, Cox7b, Vmp1, Sdhd, Chpt1, Zc3h15-ps3, Slc2a2, Acly, Dhtkd1, Auh, C3, Nsdhl, Asgr2, Ethe1,
Atp5mc2, Gstt3, Sec23b, C1h11orf58, Suclg1, Cebpa, Hsd17b6, C1s, Atp5f1a, Ccl22, Gckr, Uso1, Clta, Zfand6, Hnrnpk, Fbp1, Crem, Mbl1, Tram1, Baat, Cib2, Psma5, Retreg1, Tgoln2, Cnrip1,
Ier2, Akr1d1, Capn6, Idi1

Down-regulated or lower (296):
Pxmp4, Cyp1a2, Sf3b2, Rdh16, Rab17, Pigr, Adamtsl4, Prodh1, Ghdc, Erp29, Son, Gys2, Prdx4, Cisd3, Phlda3, H1f0, Secisbp2l, Diaph1, Herpud1, Ehhadh, Ctdsp1, Mpst, Tmem150a, Atp5f1d, Pemt,
Slc22a18, Arg1, Ndufb11, Dpys, Adh1c, Cxcl9, Rps20, RGD1561181, Hmgn3, Nme1, Hal, Serpina3n, Tst, Mgat3, C1qb, Tpt1, Tns1, Larp4b, Stac3, Fbl, Nfib, Selenop, Fcna, Slc6a12, Cldn3,
Ltbp4, Tacr1, Apoe, Acp2, Cmbl, Rpl21, Depp1, Notch2, Snx3, Rpl29, Ndufb5, Dcxr, Papss2, Cela1, Xylb, Ephx1, Pecr, Sdf4, Trim28, Lman1, UGT1A6, Hadhb, Pon1, Serpini2, Jchain,
Ibsp, Zfp354a, Tcp1, Cyp51, Plbd2, Adtrp, Acsl1, Esd, Cyp7a1, Alb, Pkig, Eef2, LOC100125365, Cox19, Slc25a25, Sts, Rhog, Smad5, Pgam1, Slc17a5, LOC120101643, Ccdc47, Serpina3c, Cbs, Bsg,
Osbpl9, Puf60, Tsku, Cyb5a, Gc, F5, Gclc, Hmga2, Sar1b, Psmd2, Sparc, Tln2, Serping1, Psmd4, Msrb1, Lamp1, Usp5, Rarres2, Haao, Eif5, Coa5, Shmt2, Yipf1, Rps19, Cd74,
Cyp2c22, Ppcs, Aldh3a2, Rpl12, Spp2, Ppa1, Acaa1b, Rmnd5a, Polr2i, Clpx, Macrod1, Immt, Abhd8, C13h1orf115, Clu, Dab2ip, Pxmp2, Crat, Acadvl, Wbp1l, C9, Pts, Glul, Gda, Mrpl42,
Mrpl30, Adora3, Parp16, Atg101, Timm13, Stmn1, Smpd1, Sigmar1, Pmvk, Alad, Apoa1, Atp1b1, Mat1a, Eef1b2, Tmem97, Cyp2c6, Hspa8, Popdc2, Isca2, Ccl6, Stat2, Wfdc2, Rpl6, Proc, Eif5b-ps1,
Ndufb10, Pnpla2, Copz1, Os9, C1qc, Mpnd, LOC679725, Wbp2, Asic3, Abi1, Hrg, Grhpr, Ndufa5, Pgap6, Hmgb2, Map2k5, Sert1, Taldo1, Mrpl16, Mrps16, Med1, Hacl1, Ttn, Tsc22d1, Ndufa3,
Cpn1, Tmem256, Hspe1, Stard10, Ubqln1, Acta2, HSD3B, Cxxc5, Ncln, Abcc6, Atp5po, Trappc1, Mbd3, Ssna1, Minpp1, Cp, Rps11, Abhd14b, Swi5, Tmpo, Akr7a3, Ppp1r3c, Osgin1, Ubl4a, Ddx6,
Hmgn1, Carhsp1, Hand1, Mrps24, Pah, Napa, Sdhb, Cideb, Atp2b1, Akr1a1, Acox1, Cpt1a, Dgat2, Polg2, Tmem176a, Slc39a4, Bach1, Atp5mc3, Plpp3, Mrps12, Dohh, Ip6k1, Slc6a13, Slpi, Pck1,
Aox1, Prph, Nit1, Lrp1, Urah, Cdh17, Btg2, Cops6, Tubb4b, Hmgcs1, Rnase4, Mtarc2, Hbs1l, Pttg1ip, Tle5, Gsta2, Tln1, G0s2, Slc22a7, Mrps5, Glod5, Lamtor2, C1qa, Ca3, Shfl,
Zfp36l1, Gars1, Slc25a10, Cnppd1, Apoa2, Fcgrt, Pdlim1, Rpl10a, Pold4, Rbpms2, Nlgn2, Tubb5, Sumo3, Serpind1, Ctsl, Rps15, Mrfap1, Gspt1, Creg1, Ephx2, Rrbp1
